LJP008 A375 24H-BIX-01294-10
Homo sapiens, Enrichr library LINCS L1000 Chem Pert

Set type: genes differentially expressed after treatment with a drug or compound
Resource: https://clue.io/

Up-regulated or higher (103):
CAPG LGALS1 BTG1 SC5D TCF4 ALCAM IRF9 FADS1 BHLHE40 CYFIP2 NREP GSTA4 QSOX1 PLCB4 EBP LMO3 FDPS EPHA3 BZW2 ME2 CD55 DHCR7 NPC2 LPIN1 MSMO1
XIST APBB2 RELB HMGCS1 CPA3 IDI1 SESN1 SRPX RGS2 HK2 NPIPB3 HMGCR KRT15 TMEM45A DARS1 HES1 TXNIP STC1 LIPG TRIM2 TNS1 DHCR24 WIPI1 TCTA NEBL
COL21A1 BNIP3 HOPX IDS CAPN3 IGHD CCNG2 FN1 ZNF185 NEB CYP51A1 SQSTM1 HILPDA LXN HSD17B7 AHNAK2 EDEM1 BNIP3L VCAN IDH1 NOTCH2NLA DNAJB2 SCGB1A1 CLIC3 TPSB2
TSPAN13 TPSAB1 PLPP3 IGFBP3 LSS SQLE SPRY1 ANOS1 ALDOC NSDHL CDK14 MME LDLR TMEM100 MLPH GPRC5A PPP1R3C CD24 INSIG1 TM7SF2 APOD FDFT1 SCD CXCL2 COX7A1
FADS2 PBXIP1 F3

Down-regulated or lower (32):
- ACAT1 (acetyl-CoA acetyltransferase 1)
- ACTN1 (actinin alpha 1)
- AMD1 (adenosylmethionine decarboxylase 1)
- ANPEP (alanyl aminopeptidase, membrane)
- CCT3 (chaperonin containing TCP1 subunit 3)
- CCT8 (chaperonin containing TCP1 subunit 8)
- CDC25A (cell division cycle 25A)
- CFI (complement factor I)
- CHI3L1 (chitinase 3 like 1)
- CNR1 (cannabinoid receptor 1)
- COTL1 (coactosin like F-actin binding protein 1)
- DUSP2 (dual specificity phosphatase 2)
- ETFA (electron transfer flavoprotein subunit alpha)
- FYB1 (FYN binding protein 1)
- HLA-DQB1 (major histocompatibility complex, class II, DQ beta 1)
- IFI16 (interferon gamma inducible protein 16)
- IFRD2 (interferon related developmental regulator 2)
- IL6R (interleukin 6 receptor)
- KRT18 (keratin 18)
- NNMT (nicotinamide N-methyltransferase)
- PHACTR2 (phosphatase and actin regulator 2)
- RCAN1 (regulator of calcineurin 1)
- SCAF11 (SR-related CTD associated factor 11)
- SDC2 (syndecan 2)
- SOD1 (superoxide dismutase 1)
- STK17A (serine/threonine kinase 17a)
- TIMM13 (translocase of inner mitochondrial membrane 13)
- TNFRSF11B (TNF receptor superfamily member 11b)
- TOB1 (transducer of ERBB2, 1)
- TOP2A (DNA topoisomerase II alpha)
- TOX (thymocyte selection associated high mobility group box)
- TYMS (thymidylate synthetase)
